# Famciclovir-112 mg/kg in Saline-Rat-Bone marrow-1d

Organism: Rattus norvegicus
Source: Enrichr library DrugMatrix
Set type: genes differentially expressed in rat or human cells and tissues after a compound
Resource: https://ntp.niehs.nih.gov/drugmatrix/

Up-regulated or higher (309):
Abcb10, Abi3bp, Abtb1, Acsl4, Acta1, Acta2, Actl6a, Acyp1, Adgre5, Afg3l2, Aig1, Akap17a, Akt2, Als2cl, Ankrd10, Ankrd13c, Anp32e, Anxa1, Arap1, Arhgdib, Arhgef3, Arl5c, Arpc1b, Arrb2, Asxl1,
Atg16l1, Atp5f1a, Atp6v0b, Babam2, Baz1b, Bcap31, Bnip3l, Brpf1, Btf3, Ca2, Calm3, Cavin2, Cbln2, Ccl6, Ccnt2, Ccr2, Cd44, Cd48, Cdk11bl1, Cdr2, Ceacam1, Cerk, Chchd3, Chmp5, Clk3,
Cnn2, Col10a1, Col1a1, Col2a1, Col9a2, Commd8, Comp, Comt, Copa, Cops4, Cops9, Cotl1, Cox14, Cox7a2l, Cox7b, Cstb, Ctla2a, Ctsz, Cul3, Cwc25, Cxcl12, Cxxc5, Cyb5a, Dgat2, Diaph1,
Dnajc9, Dnase1l3, Dram2, Dusp7, Eef1b2, Eif4e2, Emb, Fam111a, Fbxo11, Fcna, Fcnb, Fgl2, Fhl1, Fn3k, Fth1, Fxr2, Fzd5, Gbe1, Glcci1, Gle1, Glod5, Glul, Golga4, Gp5, Gpx3,
Gsta2, Gypc, H2az2, Hectd1, Hip1, Hipk1, Hnrnph3, Hnrnpm, Hp, Hsbp1, Hspa8, Hspe1, Igfbp5, Ilk, Impact, Ipo7, Isca1, Itm2c, Jchain, Kansl1l, Katnbl1, Kcna2, Kdm5b, Klf6, Larp7,
Lcp1, Lcp2, Ldha, Ldhal1, Lgals3, Lilrb4, Lmo4, LOC366772, LOC685020, LOC685548, Lsp1, Lyl1, Lyz2, Maf, Map4k3, Ebf3, Mau2, Mgat3, Mgp, Micos10, Mier1, Mknk1, Mkrn1, Mmp9, Mrps5,
Mrps7, Msl1, Msl2, Msrb1, Mxd4, Myadm, Myh9, Myo9b, Nap1l4, Naxd, Ndufb5, Nfe2, Nlgn2, Nme2, Nptxr, Npy, Nudt3, Nxt1, Oas1k, Pabir1, Pacc1, Pacsin2, Pan3, Papss1, Pcolce,
Pfdn1, Phb2, Phospho2, Pilrb2l2, Pkd2, Pklr, Plac8, Plbd1, Pnrc1, Ppp1cb, Ppp1r12c, Ppp1r18, Prex1, Prim1, Prkd2, Prph, Psma4, Psma5, Psmd5, Psme4, Pth2r, Ptpn11, Ptpn18, Ptprj, Pts,
Rab5if, Rab6a, Rac1, Rai14, Ran, Rasa3, Rbbp7, Rbis, Rbm3, Rbm39, Rcor1, Rere, Rhoa, Rhog, Rmnd5a, Rnaset2, Rnf10, Rnpc3, Rpl10, Rpl12, Rpl23, Rpl6, Rps10, Rps11, Rps19,
Rps6, Rpsa, Rrp1, Rrp7a, S100a4, Sars1, Scn4a, Sdcbp, Sdf4, Sec11a, Selenof, Septin5, Serf2, Sf3b3, Sft2d1, Sh2b1, Sh3bgrl3, Skap2, Slc25a52, Slc35b4, Slc40a1, Slurp1, Smap2, Smarce1, Smpdl3a,
Snrpb, Snx3, Sod2, Son, Sparc, Spats2, Spon2, Spp1, Sptlc1, Srd5a3, Srgn, Srrm2, Srsf11, Stk38, Sub1, Sypl1, Tagln2, Tardbp, Tfrc, Thada, Thap3, Timm13, Tlnrd1, Tm9sf2, Tmem14c,
Tmod1, Tnc, Tomm22, Tpm2, Tpm4, Tram1, Trap1, Triobp, Tsc22d1, Tsc22d2, Tspan3, Txn1, Txnip, Tyrobp, Uba2, Ugp2, Uhrf2, Unc93b1, Usp38, Vcf1, Vdac2, Vmp1, Vps51, Vwf, Wbp1l,
Wdr1, Xab2, Ypel3, Zc3h15-ps3, Zfand6, Zfc3h1, Zfp36l2, Zfp638, Zup1

Down-regulated or lower (291):
C1qbp, Jtb, Dek, Psmd2, Usp14, Cnp, Ube2r2, Stk10, Numa1, Sert1, Gadd45a, Cenpt, Kel, Cnppd1, Rpl39, Alas2, Churc1, Ap2m1, Mrfap1, Mvk, Prg2, Ndufb8, Rassf5, Khk, Fancd2,
Lage3, Tubb5, Nudt21, C1qb, Tmem50a, Arid2, Hmga2, Gapvd1, Clns1a, Cd74, Hspa5, Hmgb2, Ccni, Ppp3ca, C1qa, Uqcrh, Ddx54, H2ax, Gclc, Eif3a, Prps1, Dpp7, Ube2b, Atp5mc3, Mgat1,
Cmpk2, Ncaph2, Shmt2, Sdf2l1, Rps8, Pgk1, Psme1, Mag, Psmc2, Guk1, Trappc1, Marcksl1, Lgals3bp, Get4, Cma1, Gstp1, Fkbp5, Gtf2b, Sf3b2, Septin1, Dohh, Tacr1, Ccdc12, Prdx2, Psmg1,
Atp5po, Furin, Lig1, Cdv3l1, Cox5a, Gata1, Cycs, Ciapin1, Lsm5, Lig4, Swi5, Mbd3, Ubl4a, Irak1, Fech, Psmd13, Sart3, Fen1, Gpsm3, Mmp14, Cdkn2c, Bzw1, Nop53, Nup210, Cox17,
Ccna2, Pik3cd, Csde1, Ndel1, Nap1l1, Tmem222, Anp32a, Babam1, Fcgrt, C1qc, Sox4, Bap1, Cnot8, Gmfg, Prelid1, Mcm4, Cdc50a, Alox15, Haus4, Calm2, Exosc4, Macroh2a1, Akr1a1, Serp1, Bach1,
Smad5, Copb2, Cabin1, Dlgap5, Sp140, Cdca8, Rsbn1, Pecr, Pcna, Immt, Snw1, Kansl2, Kcnn4, Atg101, Asic3, Bri3, Rps20, Trak2, Hmbs, Atp5mc2, Aif1, Ybx1, RGD1565157, Msl3, Hmgn1,
Eif2s1, Anapc15, Rps15, Ola1, Eif5, Rack1, Dpp4, Nsun2, Tprg1l, Ubqln4, Ybx3, Ppp1cc, Fkbp11, Npm1, Carhsp1, Rab11a, Psmc1, Acadvl, H1f0, Srsf5, Tubb4b, Tp53, Gpnmb, Creg1, Ppie,
Limd2, Dut, Fem1b, Rfc1, Sirt7, Dapk1, Phospho1, Cand1, Rars2, Rab24, Cfl1, Sod1, Inpp5b, Hbs1l, Bcas2, Pgam1, Ptp4a3, RGD1561181, Atp2b1, Tuba1b, Psmb10, Pcbp1, Slc25a3, Mtarc2, Rbm17,
Cisd1, Rpl32, Sae1, Adss2, Lrpprc, Dot1l, Snrnp27, Casp2, Gda, Ifit1, Top1, Alad, Pip4k2a, Zmat2, Bpgm, Trim28, Ctbp1, Rfc2, Ggh, Tmcc2, F5, Med25, Eif4ebp1, RGD1564906, Gclm,
Pi4ka, Atp5mf, Rps3a, RT1-Da, Flna, Galnt2, Copz1, Ndufaf8, Hal, Trir, Marf1, St3gal5, Puf60, Rnps1, Supt16h, Ddx6, Mpst, Ndufb11, Ckap5, Orm1, Ncbp1, Cd53, Hk1, Atp6v1c1, Vim,
Shisa5, Eef1g, Lcn2, Cdk1, Cdc42, Rps17, Tcp1, Prdx1, Ier2, Acp5, Rnpep, Xpo7, Ucp2, Cox18, Atp5f1c, C1h11orf58, Polr2g, Smc1a, Cltc, Wdr45, Hemgn, Urah, S100a9, Tpt1, LOC312678,
Rpl10a, Wdr13, Cdh1, Lypla2, Pqbp1, Rpl21, Urod, Dnajc8, Stmp1, LOC120102456, Grn, Ndufs7, Itpa, Rsad2, Plcl2, Nek7
